Gene set: NTSR1 knockdown 96h A375
Species: Homo sapiens
Database: Enrichr library L1000 Kinase and GPCR Perturbations
Set type: genes differentially expressed after knockdown, knockout, mutation or overexpression of the named gene
Resource: https://clue.io/

Up-regulated or higher (300):
A4GNT AAR2 ABCC9 ABO ABTB2 ACKR5 ACTG2 ACTL7B ADAMTS2 ADCY9 ADSS2 AFG2B AGFG1 AIPL1 AK2 ALK AMBP ANGPT2 ANKFY1 ANKMY1 ANKRD53 ANKZF1 ANXA2P1 AQR ARHGAP45
ASCC1 ATF2 ATP2B2 ATP5PO ATP7B BAG6 BCCIP BRINP2 BTRC C14orf93 C8orf44 CAMSAP2 CD1B CDC16 CDK10 CEBPD CFDP1 CHAT CHMP1B CHN1 CIAO3 CIRSR CLN6 CMKLR1 CORO7
CPNE1 CR1 CSK CSPP1 CUL4B DAXX DCLK2 DCUN1D2 DDX27 DIXDC1 DLGAP1 DLGAP2 DNAAF8 DNAH2 DNAJA2 DOC2A DOC2B DOCK3 DR1 DRC3 DRICH1 DSCC1 DTWD1 DUSP11 EBLN2
EDN2 EEF1A1 EHF EIF2S3 EIF3M EPB41L4A EPB41L5 EXOC7 EXOSC5 FAM106A FAM163A FBXW10B FGGY FKBP4 FOXD2 FRYL FUBP1 GABRA4 GAS8-AS1 GCN1 GLI2 GLUD2 GNAT2 GPR85 GRM6
GRPEL1 GUCY1A2 H2BC11 H2BC14 H2BC9 H4C1 H4C2 H4C5 HCG4B HEMK1 HES2 HOXC10 HSPA4 HTRA2 HUWE1 IER5 IFNA4 IFT38 IFT57 IL21 INTS14 INTS3 ITFG2 ITIH3 KCNK2
KIAA1654 KIF17 KIF25-AS1 KLF17P1 KLHL18 KLRB1 LATS1 LCAT LDLRAD4 LGALS8 LIMK2 LMAN2 LOC100130741 LOC100507630 LOC51145 LPO LRRN2 LSM14A MAB21L4 MAFG MAGEB1 MAML3 MAP1B MAP2K5 MASP2
MATN1 MATR3 MGC2889 MID2 MMP15 MMP24 MOK MRAS MRM3 MRPS12 MTERF3 MTHFD1 MYB MYC NACAD NAP1L4 NFATC4 NFIL3 NFKBIB NMT2 NOP16 NPR3 NR1I2 OAS2 OBI1
OR6A2 OSM OTUB2 PBOV1 PDCD11 PDX1 PES1 PFDN4 PIK3C3 PIK3CA PKNOX1 PNMT POLR1G POT1 POU5F1P4 PPIA PPM1E PPP1R12A PPP1R7 PROC PRPF6 PSMA7 PTPRU PUS1 QTRT1
RABEPK RAD52 RBKS RBPJL RFPL1S RGS12 RHOB RPA2 RPAP1 RPL37 RPS23 RREB1 RRH RRN3P1 RRP12 RRP8 RYK SAG SAP30BP SCN8A SEPTIN6 SIKE1 SLC24A1 SLC2A8 SLC66A3
SLC6A2 SLIRP SLIT3 SLTM SMARCAL1 SMU1 SNRK SNRNP40 SPAG8 SPATA2 STK25 STMN3 SUPT20H SUPT3H SUZ12P1 TAF1A TAF1C TAF1D TAT TBC1D8B TCF25 TCP11 TEP1 TERF2 TERT
TGFB3 TGIF2 THRA TIMP3 TLK2 TM4SF5 TMEM208 TMEM238L TPP2 TRAF5 TRAPPC12 TRGV5 TRIM13 TRIM15 TRIM52 TRMO TRMT1 TTLL4 UBASH3A UBC UPK1A URB1 VAV2 VEZT VPS33B
VPS39 VRK3 WARS2 WDR3 WNT3 WRNIP1 WSCD2 WWP2 YEATS2 ZC3H15 ZFP2 ZFYVE9 ZKSCAN3 ZNF12 ZNF133 ZNF195 ZNF204P ZNF212 ZNF222 ZNF224 ZNF442 ZNF512B ZNF576 ZNF79 ZNF84

Down-regulated or lower (300):
GALNT1 JADE2 MAP1A MTMR3 SPX IRX4 MTCH2 DMAC2L CAB39 M6PR ONECUT2 OXA1L OAT TSPY1 COL4A2 APOL6 IGH KCNK7 DDX60 PAIP2B S100A6 MBD4 TLE2 MKLN1 TEFM
MAP1LC3C KCNC1 TM9SF3 ACO2 CMPK1 KRT31 LIMD1 SH3GL1 SUZ12 OR1D2 RCHY1 RNF122 NECTIN1 FBXO7 RPS12 CLEC3B RPS6 SLC35E2A LARGE1 CSRP1 COX16 RPLP2 SSTR1 ZNF467 CATSPERG
SLC12A5 CD3E DCAF13 UPK3A KRT23 HS3ST3B1 AZI2 EPM2A GCNT2 TRAM2 PRPS1L1 BUD31 TMEM140 MCTP2 B4GALT4 PCYOX1 SLC44A1 SLC39A1 HTR1A RPL9 RXRG EGFL7 ZCCHC24 BAG1 SIRPB1
EEF1D FGF1 ST3GAL4 RPS4X CAPN1 RAB2A VPS35 CAMK2B SLC5A7 UPK2 MRPL49 SEPTIN8 CD160 KRTAP5-9 DLD POU4F3 TBL1X GUCY1A1 FKBP3 INCENP PACC1 MXRA7 TNFSF8 STRA6 TMSB15B
PSMD11 ANXA7 LENEP UNC13B COX8A ELK4 BFSP1 EEF1G TXNRD1 TMPRSS5 RGS11 EEF1E1 TRMT9B ATP9B UBE2H CLDN18 SERPINH1 RNPEP SUCLG2 TMEM14A RAB11FIP3 UBE2L3 FLOT1 CDK4 BTN1A1
SFI1 EFHD2 GDI2 HSD17B11 ZNF197 TRPM8 KIR3DX1 ATF6 DNASE1L1 NPLOC4 REEP2 MYO6 CHRM4 KCNN1 RPL12 SHMT1 PPP1CC MRPL48 MECP2 ABHD10 SEMA3B KDM4B LLGL1 UGCG STEAP4
TAPBPL TAPBP TEX10 TSPAN14 VDAC3 IGHMBP2 MGAT1 BEAN1 ADPRH CEP55 AKIRIN2-AS1 TFG PLA2G15 BCKDHB LYPD1 ERC2-IT1 LAPTM5 TTC21B PLAC4 LARS2 SNIP1 MBL1P PAPOLA HYDIN WIPI2
ORC5 SGCA NEK4 NR2F2 DUSP22 CNTLN ADCY6 IPO7 FOLH1B PGAP6 RPL30 ASCC2 PCDHB13 REEP4 CDH7 BTNL8 ITIH4 PLSCR4 SELENOT IL19 LAT2 GSAP ULK4 NTNG1 CACNA1A
CDC27 AAMDC TPI1 STRAP WDFY3 LINC00474 CBL HS2ST1 GTPBP1 RPL38 HTR3B PPP3CB MAPKAP1 SAGE1 NDUFS1 CYP3A43 ARHGAP24 RNF10 LAD1 MISP SLC14A2 PLOD3 DNAJC16 PIGC KCNJ4
LMAN1 RBL1 MUSK SH2D2A SLC35F2 TRIM62 GDE1 NSL1 DCTN2 GLT8D1 APOD PSMG2 XAB2 MYH15 SLC25A13 RPL6 RBM48 ICMT ALPI CHRNB1 TNFAIP2 TBX4 SCARB2 TAAR3P HLA-DRB6
SYNGR4 C1GALT1C1 LLPH CCNB1 PIK3R3 PHC2 RPL34 ADD2 CTSL ATP11A AKR1C2 CCZ1 RPLP0 PUF60 OR1G1 CIITA NUP42 JAG2 ECM1 ABCB9 SLC39A9 PLOD1 CNR2 PSKH1 CTNNA3
RABL3 EIF4G2 NUCB2 CDSN AP3B2 WNT11 RPL13A AURKC DNASE2B OR1A1 RPRD1A MPRIP NDC1 USP21 TMEM248 GLE1 LDHA BTBD18 SUOX LILRA5 CDC25A RPL31 TAF9 AKR1C3 IRS4
